Organism: Homo sapiens
Source: Harmonizome dataset CMAP Signatures of Differentially Expressed Genes for Small Molecules
Set type: small molecule perturbation
Association: gene-small molecule associations by differential expression of gene following small molecule perturbation
Measurement: gene expression by microarray

Increased expression (100):
- ACVR1B (activin A receptor type 1B)
- AIF1 (allograft inflammatory factor 1)
- ALOX12B (arachidonate 12-lipoxygenase, 12R type)
- ANGPTL2 (angiopoietin like 2)
- ANKRD7 (ankyrin repeat domain 7)
- ARTN (artemin)
- BTG2 (BTG anti-proliferation factor 2)
- BTRC (beta-transducin repeat containing E3 ubiquitin protein ligase)
- C8A (complement C8 alpha chain)
- CABP1 (calcium binding protein 1)
- CCDC102B (coiled-coil domain containing 102B)
- CD177 (CD177 molecule)
- CEACAM1 (CEA cell adhesion molecule 1)
- CEBPA (CCAAT enhancer binding protein alpha)
- CEP68 (centrosomal protein 68)
- CHI3L1 (chitinase 3 like 1)
- CNR2 (cannabinoid receptor 2)
- CTNND2 (catenin delta 2)
- CYBB (cytochrome b-245 beta chain)
- DCN (decorin)
- DMP1 (dentin matrix acidic phosphoprotein 1)
- DSTYK (dual serine/threonine and tyrosine protein kinase)
- E2F4 (E2F transcription factor 4)
- EDIL3 (EGF like and discoidin domains 3)
- EFCAB6 (EF-hand calcium binding domain 6)
- EMSY (EMSY transcriptional repressor, BRCA2 interacting)
- ENOX1 (ecto-NOX disulfide-thiol exchanger 1)
- ETV1 (ETS variant transcription factor 1)
- EYA4 (EYA transcriptional coactivator and phosphatase 4)
- FAM182A (family with sequence similarity 182 member A)
- FAM234B (family with sequence similarity 234 member B)
- FGB (fibrinogen beta chain)
- FGF1 (fibroblast growth factor 1)
- FKBP8 (FKBP prolyl isomerase 8)
- FMO3 (flavin containing dimethylaniline monoxygenase 3)
- GNAQ (G protein subunit alpha q)
- GPR68 (G protein-coupled receptor 68)
- GPR85 (G protein-coupled receptor 85)
- GRIA3 (glutamate ionotropic receptor AMPA type subunit 3)
- HIC2 (HIC ZBTB transcriptional repressor 2)
- HRG (histidine rich glycoprotein)
- IL11 (interleukin 11)
- INSR (insulin receptor)
- INTS1 (integrator complex subunit 1)
- ITGAX (integrin subunit alpha X)
- KCNJ5 (potassium inwardly rectifying channel subfamily J member 5)
- LAMB4 (laminin subunit beta 4)
- LCOR (ligand dependent nuclear receptor corepressor)
- LLGL1 (LLGL scribble cell polarity complex component 1)
- MAG (myelin associated glycoprotein)
- MAPK10 (mitogen-activated protein kinase 10)
- MEG3 (maternally expressed 3)
- MRPL20 (mitochondrial ribosomal protein L20)
- MRPS18C (mitochondrial ribosomal protein S18C)
- MTHFR (methylenetetrahydrofolate reductase)
- MYO9B (myosin IXB)
- NMUR1 (neuromedin U receptor 1)
- NPC1 (NPC intracellular cholesterol transporter 1)
- NRG1 (neuregulin 1)
- NTRK2 (neurotrophic receptor tyrosine kinase 2)
- OTOF (otoferlin)
- PALM (paralemmin)
- PARVA (parvin alpha)
- PAX5 (paired box 5)
- PCDHGA10 (protocadherin gamma subfamily A, 10)
- PDE5A (phosphodiesterase 5A)
- PPARA (peroxisome proliferator activated receptor alpha)
- PPP3R1 (protein phosphatase 3 regulatory subunit B, alpha)
- PPP4R4 (protein phosphatase 4 regulatory subunit 4)
- RAB11B (RAB11B, member RAS oncogene family)
- RAB3D (RAB3D, member RAS oncogene family)
- RHOT2 (ras homolog family member T2)
- RUNX1 (RUNX family transcription factor 1)
- SCAND2P (SCAN domain containing 2 pseudogene)
- SCARB1 (scavenger receptor class B member 1)
- SENP7 (SUMO specific peptidase 7)
- SLC34A2 (solute carrier family 34 member 2)
- SLC7A1 (solute carrier family 7 member 1)
- SNCA (synuclein alpha)
- SRSF7 (serine and arginine rich splicing factor 7)
- ST3GAL4 (ST3 beta-galactoside alpha-2,3-sialyltransferase 4)
- TBXA2R (thromboxane A2 receptor)
- TCF12 (transcription factor 12)
- TCF4 (transcription factor 4)
- TGFA (transforming growth factor alpha)
- TLN2 (talin 2)
- TMEM140 (transmembrane protein 140)
- TRIM3 (tripartite motif containing 3)
- TRPC1 (transient receptor potential cation channel subfamily C member 1)
- TRPM3 (transient receptor potential cation channel subfamily M member 3)
- UBE2B (ubiquitin conjugating enzyme E2 B)
- ZBED4 (zinc finger BED-type containing 4)
- ZFAND5 (zinc finger AN1-type containing 5)
- ZNF268 (zinc finger protein 268)
- ZNF407 (zinc finger protein 407)
- ZNF609 (zinc finger protein 609)
- ZNF76 (zinc finger protein 76)
- ZNF768 (zinc finger protein 768)
- ZNF783 (zinc finger protein 783)
- ZNF93 (zinc finger protein 93)

Decreased expression (94):
- ACVR2B (activin A receptor type 2B)
- AGMAT (agmatinase (putative))
- APOC4 (apolipoprotein C4)
- ARHGEF16 (Rho guanine nucleotide exchange factor 16)
- ARMCX4 (armadillo repeat containing X-linked 4)
- ASPSCR1 (ASPSCR1 tether for SLC2A4, UBX domain containing)
- ATAD5 (ATPase family AAA domain containing 5)
- CCDC106 (coiled-coil domain containing 106)
- CCDC85C (coiled-coil domain containing 85C)
- CCNT1 (cyclin T1)
- CDK3 (cyclin dependent kinase 3)
- CEP162 (centrosomal protein 162)
- CHMP6 (charged multivesicular body protein 6)
- CIDEC (cell death inducing DFFA like effector c)
- CISH (cytokine inducible SH2 containing protein)
- CNN1 (calponin 1)
- CPZ (carboxypeptidase Z)
- CRMP1 (collapsin response mediator protein 1)
- CSF1R (colony stimulating factor 1 receptor)
- CYP7B1 (cytochrome P450 family 7 subfamily B member 1)
- DCSTAMP (dendrocyte expressed seven transmembrane protein)
- DEPTOR (DEP domain containing MTOR interacting protein)
- EXD3 (exonuclease 3'-5' domain containing 3)
- FHOD1 (formin homology 2 domain containing 1)
- FMO4 (flavin containing dimethylaniline monoxygenase 4)
- FOXRED2 (FAD dependent oxidoreductase domain containing 2)
- FRMD8 (FERM domain containing 8)
- GATA4 (GATA binding protein 4)
- H2AC13 (H2A clustered histone 13)
- H2BC17 (H2B clustered histone 17)
- HDAC11 (histone deacetylase 11)
- HNRNPA3P1 (heterogeneous nuclear ribonucleoprotein A3 pseudogene 1)
- HOOK1 (hook microtubule tethering protein 1)
- HSPB6 (heat shock protein family B (small) member 6)
- ICOS (inducible T cell costimulator)
- IREB2 (iron responsive element binding protein 2)
- JHY (junctional cadherin complex regulator)
- KCNN1 (potassium calcium-activated channel subfamily N member 1)
- KIRREL1 (kirre like nephrin family adhesion molecule 1)
- KLHL36 (kelch like family member 36)
- KRT31 (keratin 31)
- KRT34 (keratin 34)
- KRT6A (keratin 6A)
- LAMC3 (laminin subunit gamma 3)
- LHPP (phospholysine phosphohistidine inorganic pyrophosphate phosphatase)
- LIME1 (Lck interacting transmembrane adaptor 1)
- LINC00115 (long independently transcribed non-coding RNA 115)
- LMO7 (LIM domain 7)
- LOC257152
- LRRK1 (leucine rich repeat kinase 1)
- MAP3K7CL (MAP3K7 C-terminal like)
- ME3 (malic enzyme 3)
- METTL16 (methyltransferase 16, RNA N6-adenosine)
- MILR1 (mast cell immunoglobulin like receptor 1)
- MPP3 (MAGUK p55 scaffold protein 3)
- MRNIP (MRN complex interacting protein)
- MYH15 (myosin heavy chain 15)
- NEK11 (NIMA related kinase 11)
- NPIPB15 (nuclear pore complex interacting protein family member B15)
- NPM3 (nucleophosmin/nucleoplasmin 3)
- OBSCN (obscurin, cytoskeletal calmodulin and titin-interacting RhoGEF)
- PAIP2B (poly(A) binding protein interacting protein 2B)
- PALMD (palmdelphin)
- PATJ (PATJ crumbs cell polarity complex component)
- PCDH12 (protocadherin 12)
- PCDHA5 (protocadherin alpha 5)
- PCOTH (prostate and testis expressed opposite C1QTNF9B and MIPEP)
- PIGZ (phosphatidylinositol glycan anchor biosynthesis class Z (Gwada blood group))
- PLD3 (phospholipase D family member 3)
- PPP1R3C (protein phosphatase 1 regulatory subunit 3C)
- PRAMEF10 (PRAME family member 10)
- PRPH (peripherin)
- PSKH1 (protein serine kinase H1)
- QSER1 (glutamine and serine rich 1)
- RAPGEFL1 (Rap guanine nucleotide exchange factor like 1)
- RPGRIP1L (RPGRIP1 like)
- RPH3AL (rabphilin 3A like (without C2 domains))
- RPL13P5 (ribosomal protein L13 pseudogene 5)
- RTL10 (retrotransposon Gag like 10)
- SCN1B (sodium voltage-gated channel beta subunit 1)
- SLC16A6 (solute carrier family 16 member 6)
- SLC22A1 (solute carrier family 22 member 1)
- SNTG1 (syntrophin gamma 1)
- SOX12 (SRY-box transcription factor 12)
- SPRYD7 (SPRY domain containing 7)
- STON1 (stonin 1)
- TBXAS1 (thromboxane A synthase 1)
- TESPA1 (thymocyte expressed, positive selection associated 1)
- TNFSF9 (TNF superfamily member 9)
- TUBA4B (tubulin alpha 4b)
- USP19 (ubiquitin specific peptidase 19)
- VGF (VGF nerve growth factor inducible)
- ZNF385D (zinc finger protein 385D)
- ZNHIT2 (zinc finger HIT-type containing 2)

Set: ioversol-6726
